# Cell-essential genes in ES-2 (part 1 of 2)

Organism: Homo sapiens
Source: BioGRID ORCS
Library: Toronto Knockout version 3 (TKOv3) (CRISPRn, knockout, Cas9)
Format: Pool, negative selection
Genes scored: 18053
Analysis: MAGeCK-MLE
Hit criterion: Score.1 (Beta Score) <= -0.6 AND Score.2 (p-Value) <= 0.05
Study: Kawabata A (2022), PMID 35723366

KO of hit genes results in decreased growth of the ovarian clear cell carcinoma ES-2 cell line

Hits (4608):
TBCA, RPL27, IMP3, RPL34, RNGTT, RAN, PPP6C, PSMD4, SNRPD2, POLR1B, GNL3, RPL31, RPL10, RPL37A, RPL14, RPS15A, FTSJ3, XPO1, RACK1, LSM6, CDC45, PSMA3, PSMA4, POLR2D, WDR33,
ARF4, SNRPE, LONP1, TXN, PRPF38A, YARS1, DDX55, ATP2A2, CENPM, PSMC6, TUBB, ENO1, NAA10, DNAJC9, WDR74, TOP2A, HSPA5, RPS18, GMPPB, PSMB2, PSMA5, PCNA, TPT1, RPL36, ALDOA,
DHX37, SKA2, CCT5, RPF2, DYNLL1, POLR2E, DBR1, RUVBL1, SARS1, LRR1, RPL12, COPB2, RPL32, RPL18A, SNW1, AARS1, CCT2, MBTPS2, CTCF, RPL15, EIF3G, SS18L2, ETF1, SSU72, UTP15,
VMP1, ELP3, UBL5, HMGCS1, POLR3H, SMU1, RPS5, COPA, ATP6V0C, NGDN, SF3B1, RFC5, CDIPT, EXOSC7, PSMG3, PLK1, CTPS1, MRPL15, RPS3A, WDR43, RPS13, SLC35B1, BANF1, CDK4, RPS19,
POLR2C, SNU13, PSMA6, EIF3F, RPS3, RPL10A, ALG1, NOP2, POLR1A, RPL8, MRPL38, PSMB7, PHB2, RPL5, XRCC5, DDX49, RPS11, NEDD1, TCP1, NOP58, MRPL57, FCF1, NLE1, FEN1, CCT4,
PSMD7, RCL1, NAA25, RPL7, RPL13, NDOR1, PRMT1, DDX46, FXN, POLR2I, BUB3, RPSA, UBE2I, CIAO2B, CDK1, FBL, PRPF4, CCNA2, HSD17B10, THOC3, MRPS34, CCND1, RANGAP1, CKAP5, SUPV3L1,
WDR25, WEE1, NHLRC2, PGK1, SNRPF, HSPA9, EFL1, SEM1, PSMD13, RRM1, TIMELESS, POLR3A, CDC23, INTS11, DOLK, WDR82, MRPL21, CDC123, VARS2, NSMCE3, ELOB, DPAGT1, SCD, PRPF19, NVL,
EIF5B, SUPT16H, RPL35A, CIP2A, DDX11, NARS1, PSMA2, UBE2C, ESPL1, RPS2, PTPMT1, KRTAP5+AC0-11, CPSF2, AIFM1, TRAPPC1, THG1L, SAE1, VHL, ADSL, EIF2S1, PSMD3, SF3B4, PCBP1, DYNC1I2, TXNL4A,
USP14, RPLP0, PARS2, NELFA, ELP4, METTL16, MIPEP, ATP6V1B2, CDCA8, RPP21, KIF23, EIF3I, MAK16, GAPDH, DOHH, MRPL53, SUPT6H, SNRPA1, TRMT5, PSMD12, HDAC3, ISCA1, GTF2A2, TBL3, NIP7,
URB1, LYRM4, RPL38, PSMB5, EEF1A1, SKA1, RPL39, NUP50, TPX2, ACTR6, RAD51D, BUD23, SF3B3, DHX15, MRPS14, ELP6, HYPK, EIF3E, RPL3, GPI, VARS1, HSCB, DYNLRB1, CHCHD4, NOL6,
DKC1, SPOUT1, POLR2G, SF3A3, RPS16, MCM5, FDXR, SCAP, PWP2, PAFAH1B1, ISG20L2, EIF3D, ROMO1, PSMA1, KAT8, RPL28, HNRNPK, PPP1R8, GPX4, TONSL, RPA1, MED14, PSMB1, NOP56, WNK1,
MTOR, FGF4, ELP5, HMGCR, NAE1, NCAPG, ERH, RTCB, RNMT, RMP24, DCTN6, UQCRB, RFC3, DUT, PRPF38B, POP7, LSM3, NOB1, MRPS12, COA3, NUTF2, CPSF1, UQCRFS1, PTPA, NSF,
PFN1, MAD2L2, MECR, PPA1, DRD5, COX10, COPS5, IBA57, NOC4L, NR2C2AP, CDC6, UTP4, MARS2, ATP5F1B, TSFM, EIF2B5, PPIE, DAD1, COX5A, EIF2S3, POLR2F, EXOSC8, INTS4, KRR1, ANKRD49,
CENPN, ANAPC4, MCM2, CCT6A, RPL23, MRPL35, EXOSC5, DTL, RUVBL2, NUDC, LAMTOR5, LTO1, HEATR1, RPL11, EIF4E, POP5, TXNL4B, TOMM40, RPLP1, TRIT1, EIF4A3, MASTL, DDX21, TEN1, ACTR10,
MED26, RPE, EIF2B2, SBDS, SETD2, TARDBP, DDX51, QRSL1, GPN2, PGD, MTBP, NAT10, BIRC5, TEDC1, UBA5, FARS2, TTC27, RPP25L, PSMC3, POLD3, RPL27A, RPS14, MCM4, CHD1, ALG2,
PSMC2, POLG2, SPC25, MRPL28, CPSF4, PPP2CA, RIOK2, KIFC1, YRDC, DBF4, EIF1AX, MRPL13, PSMC5, CCT3, PRELID3B, NDUFA11, WDR12, PSMA7, DDB1, DPH5, DDX59, NXT1, CFAP298, ACTR2, MPHOSPH10,
PNPT1, HINFP, HARS2, ORC6, CNOT3, SMC6, PKM, GPN1, EIF3B, GATB, PMPCA, NUF2, FARSB, C1D, SRSF11, ANAPC11, LARS2, MVK, CENPW, CCT7, AURKAIP1, SMC3, CHAF1A, POLR2B, COPE,
NDC80, SRSF3, COX5B, DARS2, RPL18, MBTPS1, PRDX1, NXF1, HNRNPL, PLK4, WDR77, CEBPZ, IMP4, RNASEH2A, TBCB, SRP14, ATP6AP2, WARS2, RPL30, RPL13A, NAA20, UTP23, PES1, MRPL34, YAP1,
LSM2, SNRPD1, CCDC86, PET117, SDAD1, MRPS18C, CARS2, NUP62, WDR18, EIF2S2, ZBTB11, PRC1, SF3A2, PDCD11, INTS9, TAMM41, GLRX5, VCP, THOC7, ILF3, DNAJC17, WRAP53, RPA2, WAPL, RAD51,
RPL7A, UBA52, DHDDS, CHORDC1, NDUFB10, DAP3, GPN3, ATP6V1A, UMPS, PSMD11, GFM1, HEMK2, FXYD6, MED18, SNUPN, NSMCE1, NDUFB11, PPP4C, MRPL45, NDUFS1, COA6, SRP9, NOP16, GEMIN7, PPP2R1A,
EXOSC4, SMNDC1, CTNNBL1, RPL35, OGT, MTREX, GEMIN8, RPS23, ZCCHC9, DTYMK, SRP19, CDK11A, MCM6, TUFM, HSPA14, MYC, UBE2M, GUK1, DPH6, EXOSC2, NOL9, DDX10, MFAP1, ATP5PO, TUT1,
GINS3, SF1, BANP, EIF3A, TPR, UBTF, TPI1, TMX2, DDX23, SAMM50, GGPS1, EXOSC9, MRPS6, METAP1, EIF2B3, DSCC1, RMP64, SREBF1, UFSP2, LARS1, AP2S1, MTG2, HTATSF1, RRP1, BYSL,
COPZ1, WBP11, PRPF40A, CCNL1, GTPBP8, MED11, NOP53, FOSL1, POLR1G, ARCN1, ATP6V0B, DNM1L, TRAIP, ATL2, TIMM10, CCT8, MZT1, DHFR, WDR75, RBM25, DDX5, PNKP, TELO2, PDRG1, PSMB4,
AASDHPPT, CUL2, LSM7, SKA3, MRPS9, CENPC, TICRR, POLR2H, KATNB1, EIF5A, POLR3C, CSE1L, FAU, PPIL2, BRIX1, RTTN, AURKB, MRPS21, CUL3, CDC20, NAA38, TRMT61A, PTCD3, TSEN34, SUGT1,
MCMBP, DDX56, TSEN2, EMC1, MST1, UTP3, PSMD14, MARS1, SART3, AAMP, ABCE1, WDR7, FBXO42, GEMIN5, UTP6, DHODH, SMC4, DCTN3, EFTUD2, DCAF13, DNLZ, DIMT1, THOC2, EIF6, VPS29,
RAD17, COQ5, PRIM1, UBA2, TAF13, LSM10, SRSF1, RARS2, NUP85, MOCS3, SLC7A6OS, BUD31, GTPBP4, INTS15, TUBE1, RPS9, CENATAC, TBCC, DHX35, SAP30BP, RPRD1B, XRN2, COPS4, ERCC2, POLR3K,
RPS19BP1, CCNC, TIMM13, CSNK2B, COX20, ELP1, CTC1, POLE, TKT, HSPA8, TOP3A, MED24, MRPL39, OXSM, KIF18A, CDC7, ANAPC2, NFS1, TARS1, NOP14, RPF1, KRI1, RPL41, CFAP410, RBX1,
KIF2A, BUB1, YBEY, MAT2A, RRAGC, PREB, ELL, INTS6, UTP20, THAP1, RPP38, PSMB3, CFAP20, KIF11, BRAF, PRORP, THAP12, NELFCD, PRPF31, ARL2, SUMO2, MRPL37, GTF2F2, RPP30, KTI12,
PSMC4, CDC27, PSMC1, ANKLE2, SNAPC2, MAP2K1, EMC4, KPNB1, CCNK, DDOST, EEF1G, DDX20, RBM19, MRPS10, MED9, VRK1, PAK1IP1, DCAF7, RABGGTB, ERAL1, HYOU1, DYNC1H1, PRPF3, TTI1, CAND1,
NDUFA1, TRRAP, RBBP4, DGCR8, ANAPC1, RPS8, POT1, RPTOR, PSMD8, COPS2, CYC1, CYB5B, TIMM44, POP1, HUWE1, HUS1, GTF2H4, SNRNP200, RBM39, KARS1, GRPEL1, MRPS23, COA5, USP8, MED7,
GNB1L, VPS25, PRELID1, YEATS4, WDR5, LUC7L3, GPS1, RAE1, RPS29, SCO2, DNAAF10, TIPRL, SMC2, ZNF407, MED15, NOA1, EIF3M, GTF2B, RPS27, GNL2, ABCF1, NAPG, RPL19, CDK7, GFER,
MRPL4, TSR2, VPS28, UBR4, EIF4A1, COX19, MRPS24, AATF, MRRF, PRMT5, TIMM23, PCID2, RACGAP1, COASY, GMPS, RBM17, NDUFB6, NUP93, SLC31A1, SEC61A1, INTS10, CDC40, SLC38A2, COQ2, UTP11,
MRPL40, MRPL47, NUDCD3, EEFSEC, CACTIN, NUP205, GINS2, TUBD1, NDUFA13, MYL6, NCAPG2, EIF3J, DYNC1LI1, SNRPB, SOD1, EIF1AD, PNO1, CSTF3, NUP214, FAM133B, DDX47, RABGGTA, FNTB, RBM22, MRPL48,
NUBP1, COQ4, C19orf53, RTEL1, TIMM22, USP5, PIK3C3, GRWD1, ZNF236, RPL4, CIAO1, FAAP24, RAD51B, NAA30, COPS3, LAS1L, NSUN5, TWNK, CPSF3, GTPBP10, FDX2, GABPB1, MCRS1, RRS1, RPLP2,
UBE3D, LIN52, ATP1A1, EGLN1, DHX8, SARS2, RPN1, CFAP300, EIF1, MAPK1, DMAP1, CENPK, YARS2, ANAPC5, TSR1, YJU2, UBA3, LCMT1, GTF2E1, RTN4IP1, MRPS18B, U2AF1, RFC4, DPH1, NELFB,
TMEM258, RBFA, TOPBP1, ARHGAP42, WDR3, TBP, NCAPH, POLR1C, PALB2, MRPS16, DIS3, ZZZ3, NOP9, SKP1, WDR46, PKMYT1, ILF2, USE1, CSTF1, NKAP, POLE2, FAAP100, VPS16, POLA2, TAF1B,
TRAPPC3, COX15, TOMM70, NOL10, NUP160, GTF3C3, EARS2, CTDNEP1, ACTL6A, DDX39B, RPIA, MRPS11, CDS2, SDHB, GSPT1, UBE2S, RAD54L, POLR3B, MTPAP, TOP1, CHMP2A, NOC2L, SSRP1, NOL8, UQCRC2,
BTAF1, COX7C, ATP5MF, TARS2, DCUN1D5, TEFM, BRCA1, RNPC3, UBA1, DDX52, ORC1, BRF1, CINP, EXOSC10, TRAPPC11, USP1, KANSL3, PDSS2, SRPRA, C9orf78, HAUS8, REXO2, NAA15, DHX9, DHPS,
NCAPD2, PYROXD1, WDR36, BPTF, WDHD1, XRCC6, IPO11, MRTO4, UFC1, INTS8, IARS1, NUFIP1, GABPA, THOC5, NDUFB9, QARS1, SYS1, COPG1, FARSA, SUPT4H1, SLC25A19, NDUFB4, KANSL1, DDX6, SAP18,
DIAPH3, SETD1A, OSBP, PCF11, SLC25A26, TTK, HAUS3, NUDT21, TNPO1, EIF2B1, COA7, MED12, SYMPK, CHERP, CDC16, PSTK, EIF3H, SDE2, PPFIA1, NACA, ZNF622, BCS1L, CTU1, NDUFS2, MCAT,
CDC37, PDCD5, RRN3, EMC3, POLA1, ACTR1A, CDK9, RIOK1, AIRIM, RCC1L, RFT1, PELO, NMD3, CCNH, NCBP1, DLD, PAICS, PDPK1, MED25, CPSF6, INTS3, TRAPPC4, NAF1, EBNA1BP2, SEH1L,
RPS27A, HNRNPU, SMC1A, NOL12, RFC2, OTUD5, H4C2, TTI2, CHTF8, PPP1R12A, YTHDC1, CDAN1, EXOSC6, HECTD1, METTL1, DCTN5, SPC24, COPB1, ZNHIT2, NCAPH2, NSUN4, SEPSECS, NUCLEOLIN, PARN, AFG2A,
PABIR1, PHF5A, CMPK1, NEDD8, BRCA2, ADSS2, DDX27, OIP5, SRBD1, WDR70, NDUFC1, PSMD2, INPP5K, TAF3, AURKA, POLR2L, ANLN, ZPR1, SUDS3, COX14, MRPS35, NAA35, RRP12, PRPF8, YKT6,
CLASRP, USP37, MRPL41, NHP2, TOMM22, GOSR2, TRMT10C, WDR73, LETM1, NUP54, ELP2, MED8, ABT1, ORC5, RAD1, PUM1, BRD8, MSTO1, TBCD, PUF60, RCC1, DMRTA2, TFB2M, CCNB1, PHF12,
ESCO2, LTV1, NDUFA10, EXOSC1, EIF5, MAD2L1, TEX10, SFPQ, DCLRE1B, MRPL51, CFL1, ATL3, CHEK1, SRP54, CENPP, TACC3, SURF4, NDUFS3, FANCF, PMVK, CDCA5, ATMIN, PFDN6, KIN, FCHO2,
JUN, DDX3X, STIL, PDAP1, DDX54, TRPM7, PSMD1, RBMX2, TRNAU1AP, PPP2R2A, RMI2, ADAT3, TUBGCP5, XRN1, SLC16A1, ATP5F1A, ARPC4, NAPA, PCBP2, RNF20, G6PD, METTL3, RAD51C, SLC30A9, COPS8,
TYMS, TSLIG1, VMA22, UXT, TRMT112, SUPT5H, KIF20A, WDR83, GARS1, SSB, MED1, TTC4, RTF1, FH, ICE2, GNL3L, MRPL54, C1QBP, NIPBL, GTF3C4, ORC2, NOL11, FANCD2, NDUFS5, POLQ,
LIPT2, LARP1, SF3B5, CIAO3, WDR24, AHCYL1, SETDB1, MRPL22, GAK, EWSR1, BCAS2, ZNF830, NCBP2, PPIL4, NASP, PSMG2, PPP1R11, OXA1L, NFYC, NSMCE2, PGR, UTP14A, TAF1C, GRSF1, TTF1,
RPS4X, DRAP1, NDUFAB1, H2BC3, CLP1, TFAM, PFDN5, ANGPTL5, PPP1R2, TMEM41A, GTF2H3, ECD, MTO1, UTP25, IPO13, TANGO6, BUB1B, ATP6V1G1, PLRG1, ACTR8, CEP97, MRPL10, CENPA, WDR4, PTP4A2,
NOC3L, RPAP2, GYPB, DPH3, CLMP, MAML2, SBNO1, MAPT, MRPS2, MEPCE, CDT1, PPIH, AFG3L2, POLG, MRPL44, TSLIG3B, PMPCB, ARMC7, DENR, DNAJC11, IPO9, RAD9A, TOE1, HTT, XRCC3,
BAP1, SHQ1, MRPL24, POLR1D, MRPS18A, CDC73, CENPH, MAU2, CDK2, PPWD1, CAPRIN1, FKBPL, MRE11, BMS1, COX6B1, TBCE, VPS52, TAF11, TTC1, DARS1, SMG5, ATP6V1D, FCGR1A, REXO1, DHX38,
MRPL11, SLC2A1, RPUSD4, RANBP2, NDUFV1, POLR1E, C1QTNF4, CHMP7, GLMN, MVD, GTF2F1, GTF2A1, PPA2, ACTR3, EIF4G1, WARS1, SUPT3H, INTS13, SEC63, CIAPIN1, PPP1CC, ZNF574, TUBB4B, ERCC6L, RPAIN,
METTL14, RBMX, MRPS31, LSM11, MYL12B, ATP5PF, POMP, CENPO, NDUFAF1, NRF1, GINS4, AHCTF1, ZFX, UTP18, DNTTIP2, NUP88, MRPL33, RPP40, DIDO1, C3orf38, PTBP1, PPP1R15B, MRPS5, GTF2E2, VIRMA,
SURF6, CCDC174, MED30, TAF7, HARS1, MED27, SDHA, RBIS, CYCS, GPKOW, USPL1, PDCD7, TEAD1, NDUFA2, ATP5F1D, LIPT1, DR1, PISD, RAB3GAP1, MMS22L, GEMIN6, CHD8, PSMG1, ATR, DDX42,
PPAT, LIAS, METAP2, UQCRC1, MYBBP1A, POLR1H, MCM3AP, TUBGCP4, SLU7, NUBP2, UPF2, CDC42, AFG2B, CDC5L, DHX33, SERBP1, CLTC, SRP68, UQCRQ, VPS13D, ATP6V1F, IGBP1, TINF2, BRF2, CMTR1,
GTF3C5, PA2G4, GNL1, CWF19L2, INO80, EXOSC3, TAF5, DLST, TRPT1, NUP155, UBE2L3, CLNS1A, TIMM29, AKIRIN2, H2AX, NAA50, SPCS3, EFR3A, EAF1, URB2, TPCN2, PPP1CB, COX7B, ATM, NSUN2,
TCOF1, TADA1, MRPL12, PET100, PABPN1, HAUS4, TRPV4, SLC25A48, OLFML3, SNRNP70, TRIM43, SFSWAP, REV3L, TRIM37, MRPS26, DDX28, ECSIT, PFAS, KDSR, SLBP, SF3A1, MED6, RNASEH2C, NSMCE4A, NUBPL,
SPCS2, CAD, TBC1D20, NDUFAF8, UNC50, DNAAF5, TMPO, ZBTB7A, MYEOV, MED28, COX11, CHP1, LEMD2, MIS18BP1, HMGA1, BAZ1B, KAT5, GAR1, BOP1, PUM3, NGRN, CCDC121, WDR26, AP2M1, TIMM50,
DDX24, SPDL1, TFB1M, PDCD2, PGS1, TXN2, PLEKHD1, NDUFAF3, ATP5PD, VBP1, TMED2, CFDP1, ZNF593, RRM2, SP1, ZBTB2, LMNB1, SART1, TAF12, NEK1, NUP133, RGS12, LENG8, DIPK1A, LSG1,
MRPL18, RRAGA, FLII, CDK12, KDM2A, ATP6V1E1, RNASEH2B, NUMA1, ACTB, EXOC1, RRP36, UBE2G2, NDUFB7, MTIF2, CAPZB, MED21, EMC7, RRP15, HSD17B12, KCNH3, NELFE, DNAJA3, UFM1, YBX1, FANCA,
WDR48, PELI3, XAB2, MEAF6, FANCC, FANCL, AHCY, PAXBP1, UBR5, RFWD3, PDSS1, CDK8, MRPL49, PZP, EPRS1, TAF6, FGF19, NT5C1A, CRLS1, KDM5A, PAPOLA, ODR4, ELAC2, BLM, INCENP,
ABCB7, SRFBP1, LAGE3, CENPT, ACAD9, GINS1, SACM1L, SMARCA5, VEZT, ARIH1, SPINDOC, FAM106A, MED20, CEP57, SRSF7, ATP6V1H, MOB4, GJA3, AVEN, CUL1, SYVN1, UBE2H, CSNK1A1, RNF168, RPN2,
ALG8, ORC3, CCAR1, RPUSD3, LRRN4CL, RPAP1, ATP5PB, ATP6V1C1, PSMG4, CCS, DEPDC1, MCPH1, XRCC2, TDP2, HCFC1, PIH1D1, ZC3HC1, RTF2, MTRF1L, ARHGAP29, CARM1, COQ6, MRPL19, SCO1, TERF2,
PFDN1, NGLY1, TIPIN, MMGT1, IWS1, METTL17, XRCC1, DNAJC4, BORA, BLTP2, BEST4, CEPT1, SREK1, SPAG9, DHCR7, SNRNP27, NRDC, LRPAP1, RBBP5, ST13, ABCC6, ZFPM2, ZNF207, PRPF18, NDUFA6,
MORC2, IGSF3, RNF8, WDR62, FOXR1, EMSY, EIF2B4, MAP3K11, NDUFA8, SNRNP35, BICD2, JMJD6, CRCP, TMA16, NOPCHAP1, VCF1, AQR, TMEM242, USP39, NOSIP, ZNHIT3, HSF1, IK, NDUFAF6, PLEKHG6,
TAFAZZIN, EID2, CWC25, SYNGAP1, ADAMTS2, MAP3K7, MNAT1, CLASP1, RANBP3, SEC61B, CTR9, HIRA, TRNT1, FANCE, ZC3H8, TRAPPC8, THOC1, MTHFD1, ADPRS, KNTC1, DDX18, MATR3, PUS1, ZFP69, TBC1D22A,
COXFA4, BLOC1S1, RRP7A, PEA15, UBE2T, RNASEK, MRPL16, POLR3D, SRPRB, CHAF1B, EEF2, POLE3, POLE4, COX4I1, ZSWIM8, POP4, OPA1, NDE1, SNRPA, RBM34, MDN1, MED10, MGA, SMARCB1, SNF8,
PPP1R7, SSBP3, RPL37, CTDSPL2, CTC+AC0-534A2.2, RNF40, RPS25, DPP3, RBBP6, TNPO3, AKIRIN1, CCDC51, UBIAD1, TRA2B, SCFD1, NOP10, CERS2, TMOD3, NUP43, NIBAN2, CEP135, DCTN2, ATG101, SASS6, PELP1,
SYNCRIP, PLPPR3, ERCC1, P2RX4, RHOA, SCYL1, HEATR3, DPF2, ALX3, TAF10, RAD50, SCAF11, MTFMT, NAA40, MRPL2, TAF1D, EMC2, PCYT1A, MRPS27, SLC20A1, ISCU, NDUFV2, ZNHIT6, LRPPRC, TAF1A,
DDN, TFDP1, FDX1, RNF113A, ARHGEF4, SAP130, PSMB6, WBP1, SPTLC1, NOLC1, EAPP, UFL1, TXNRD1, PSMD6, MIS18A, DPY30, GEMIN4, TMEM151A, MRPL30, SLC39A10, YJU2B, CDK5RAP2, SPEN, LSM5, RBM8A,
U2SURP, MRM2, RPS21, SRP72, SRRT, CDK10, CLEC3B, OGDH, ASPM, PRPF39, INTS1, DUSP12, C1QL4, SOX18, OR6C3, NPLOC4, ERBIN, DOCK7, BCL2L12, DLGAP5, SNRNP40, ZMAT2, RNF4, RNF31, TUBG1,
SGO2, ALDH2, NEXMIF, MTERF4, MRPL17, COG1, KIF15, PHF23, PHB1, HELQ, PBRM1, SENP6, ORC4, CTDP1, GATC, DRAM2, DRG1, UFD1, URM1, MRPL50, HNRNPH1, DCTN4, GTF3C1, E4F1, BOD1L1,
DEF8, OR5B12, SIGLEC6, LAMTOR1, GJC1, RHEB, POC1A, FZR1, ELF2, CFAP97, NUS1, MARCHF6, CTU2, PCM1, FITM2, MCM10, ARGLU1, GPATCH1, CMIP, MAPK1IP1L, CCDC12, DPH2, BRD1, MED16, AMER3,
GLTP, SPOCD1, SMOX, TMEM234, SMC5, ZWINT, PPP6R3, PRP4K, GPR61, ALG13, ENY2, ARID4B, DHX30, NUP188, TRIAP1, DNAJA4, GTF2H1, NPAT, ACTR5, OR1E2, HIKESHI, CD47, COQ9, PDE4DIP, TUBGCP2,
DMAC2, COG5, HCCS, COPS6, ARID2, CNOT9, KNL1, SUGP1, CAMSAP2, CCP110, OXCT2, TTC14, DCTN1, NDUFB8, CCNT1, NRDE2, NONO, BRD4, GATAD1, CLSPN, HNRNPA3, SPOP, MUS81, COX17, RRP9,
CCNP, KLC2, RBM6, ZC3H18, NCSTN, TRMT6, RTRAF, MFN2, MAL, PDP2, MDC1, MED4, HS6ST2, PITRM1, FANCI, TIMM17A, PRLH, CENPI, BARD1, B3GALT5, FADD, TAF4, EIF4ENIF1, RHNO1, MMS19,
RPP14, SNAPC3, TRIM28, TSEN54, SF3B2, NABP2, SEC16A, RAB1B, ZNF777, SLC2A6, FBXO21, VPS72, NUP58, SPATA31J1, MED17, ZNF580, IMPDH2, TSSK6, RMI1, SNAI2, ECT2, CNBP, SEC13, HNRNPM, DONSON,
CLUH, COG8, ZC3H13, ZEB1, PDE12, FANCG, INTS14, ALG11, EHMT1, FAM89B, PLAA, CYBRD1, LIG1, PTPN23, SNIP1, TUBGCP3, FGF3, FIP1L1, KRT24, CCNB2, SKIC8, CUL4B, STIP1, SRRM1, PTDSS2,
ACSL4, MPHOSPH8, DNM2, MTG1, MRPL3, HDLBP, CIT, WDR55, KCNJ12, ODF4, DYNLT1, FOXM1, PNRC2, TGFBRAP1, MRPS15, KAT14, POLR3E, MSL3, MACROD1, DYSF, MAST2, TFF3, ALKBH8, CTDSP1, ZMAT4,
UQCC1, PPM1E, CRKL, PPHLN1, TP53BP1, MEIS3, DERL2, HYAL4, VPS35, ARFRP1, SCLY, PLEKHG2, TIPARP, MRPL46, KMT5A, OR4Q3, NOM1, GCSH, LCMT2, TADA2A, RHOT2, NACC1, LYRM2, HAUS5, ATP6V0D1,
MBD6, GBF1, SMG1, OR4N4, MTX1, SMPD3, PHAF1, SGF29, ERCC4, MGAT2, C22orf46P, FASTKD5, ATP6AP1, BCLAF1, NDUFB5, ERBB2, GAS2L3, TMEM129, ISCA2, ZC3H4, ELK1, MCM9, NFU1, BCCIP, CXXC1,
ATP5ME, MYH9, KANSL2, OTOP1, POLRMT, GID8, SLC6A17, LAMTOR3, SGO1, MPEG1, UGCG, CCDC43, HDAC7, ZFC3H1, ALG6, C19orf25, LILRB5, NUP153, USP10, DNAJC24, ELMO2, HNRNPAB, SEMA3G, SLIRP, VDAC3,
STEEP1, KIF14, SYT1, TPRX2, BIRC6, NCAPD3, CDC26, STRAP, LIMS1, SSX2IP, MATN4, CHD4, GEN1, POLR3F, BCL2L15, SLC25A3, CENPL, PHIP, FASTKD2, RINT1, TIAL1, TIMMDC1, MALSU1, CAB39, NDC1,
LIN54, MIR1915HG, THOC6, DNAJB2, MRPL14, UBL4B, XTBD1, SLC32A1, NIFK, C16orf96, CHD2, CDIN1, KIF5A, SPRTN, CAP1, FOXRED1, ZC3H11A, MACF1, TMEM115, PRMT7, PPP1R18, TEX264, GDF3, TULP2, ANAPC15,
TMEM41B, COMMD4, SLX4, SMS, LPCAT4, FBXW11, LRRC8B, TADA2B, BTNL9, MRPL9, U2AF2, INTS2, S1PR4, HBS1L, PHLDA1, MTRFR, SFRP5, OTUB1, PNN, HMG20B, CRNKL1, EIF4A2, AK2, PGRMC2, GRXCR2,
SAFB, ZGRF1, ANO1, TRIR, KCNK16, BRK1, GRM7, TSEN15, LAMTOR4, ASH2L, SOD2, LLPH, TFRC, ST3GAL3, VPS18, SKIC2, CD163, LAMTOR2, TMEM38A, SPAG5, LDOC1, COX8A, LSM12, C8orf76, GART,
STK25, PEDS1, IGF2BP1, CLDN25, PROSER3, POLD2, EMC6, COG7, USP7, CABIN1, CDX2, NRBP1, DNAJB4, AP3B1, DIRAS3, ALG14, ZNF233, FAF2, MIMS1, EHMT2, LCN1, ZNF160, RMND1, RNF216, EXOC4,
EP400P1, CHID1, NDUFAF7, GMEB1, LORICRIN, ILK, RNASEH1, RHBDL3, ZC3H3, LINGO3, ARPC3, KIAA0319, LIN28A, DSN1, EGR4, LARP7, LIMA1, PPIL1, KIAA1143, KLHL10, OLA1, EMB, UBE2N, NOTO, PTTG1,
PDS5A, DDA1, ST20-AS1, SENP1, IGLON5, OR5A1, FBXL14, TNFSF12, GPR31, GMNN, RAMP1, SPESP1, ETS1, TRUB2, SHLD2, GTPBP3, PPM1H, RBM18, RNPS1, ARHGAP45, PEX12, PRM2, INO80C, IL17RB, KIF20B,
YIPF5, NPEPPS, CDK5RAP3, CYP4F12, SLCO5A1, XIRP1, HS6ST1, SSBP1, TPRKB, TMT1A, GIGYF2, CACNG5, POLR2A, SLC1A5, CD8B, MRGPRX1, TCP10L, CHTF18, TMEM126A, RRAS, CREG2, PRDM10, DPH7, EIF4B, TECR,
LIMD2, ASCC3, VOPP1, CNOT7, HSP90B1, TAF8, CHRM5, OR8D1, FBXL2, ACACA, HROB, RSBN1L, DCTD, KDM8, PARP3, BNIP1, VPS37B, SERP1, BRIP1, CNBD2, SLC12A4, FBN1, VAMP8, PTX3, KRT74,
NARS2, NKTR, CHIA, ELK3, SIX3, MAGEB1, UBE2D3, DAOA, NFYA, WRN, PHF1, RSKR, LPAR3, SOWAHB, PRR25, MON1A, EMX1, ADO, PRMT9, HTRA2, ZNF408, MRPS22, TMEM54, PPME1, PIEZO1,
PALM2AKAP2, SLC22A5, BRD9, DPPA4, UQCC2, SNAPC4, CNGA3, OR1D2, BLK, WLS, ACOXL, CDCA4, TSR3, TJP3, APEH, SMARCA4, CCNJL, HOATZ, CCDC13, HAO2, SETD1B, APOBR, NCKAP1, SERF2, SHBG,
EGLN2, TM6SF2, SUPT7L, ACLY, METTL13, RPA3, NAIP, H2AZ1, TNS2, GPR149, CCDC71L, SAMD15, ANGPTL6, LIG3, OTX1, MICAL2, TTF2, RAB11FIP3, DHX16, BTF3, CZIB, CIMAP3, TMEM69, AMH, FKBP8

Cells: ES-2 (Ovarian Cancer Cell Line)
Setup: Timecourse, 21 Days
Phenotype: cell proliferation
